Organism: Homo sapiens
Source: Harmonizome dataset CM4AI KOLF21J CRISPRi Gene Perturbation Atlas
Set type: gene perturbation
Association: gene-gene perturbation associations by differential expression of gene A following perturbation of gene B
Measurement: gene expression by RNA-seq

Increased expression (241):
ZFP28, CAPN9, SEL1L2, ADGRG7, IDI2, HTRA3, POLR2J2, NHLH1, WNT16, RASD1, APOL6, KLK3, ZFP92, GALNT15, ACE2, PCDHGB3, ABHD1, MYADML2, PIH1D2, LRRC8C-DT, ISM2, CFAP53, ONECUT3, SHD, ZNF703,
PLA2G2A, SERPINB4, NFIX, KASH5, SLC46A3, SCG2, HES7, COX4I2, ZNF662, FOLR1, CHRND, FBXL8, DNAJC5G, UPK3B, AGTR1, FGD2, MUC1, CCNB3, AZGP1, C1orf141, FABP12, ACVRL1, COPZ2, GSTT2, GPR101,
TBATA, ADH6, CAPS, RPL3L, GUCY2F, GSTM5, GJB3, LRRC55, KCNJ1, FAM90A1, TUBB8, ADAD2, C11orf87, GCKR, ASGR2, ZNF582, LITAFD, ROPN1L, MGAM, RCVRN, FRG2C, PDF, MYPN, TSPAN8, OR52E5,
GBP4, IRAG2, CCDC9B, AGA-DT, H4C14, OR52P1, UBE2L5, TMEM225B, CABCOCO1, CARMIL3, ODAD1, IMPG1, HTR3B, ASIC4, TMIE, PNPLA1, IFIT2, DMP1, KLHL31, IZUMO1, ATP13A5, MS4A6E, CFAP99, MEOX2, NPIPB9,
GPR83, FGFBP1, ATP2B3, EXOC3L1, C1QL4, TBX3, IL5, CIMIP7, COL19A1, CPA2, SAMD5, NPPA, VSTM1, VAX2, RANBP3L, CABP5, FBXO39, ZP1, PLEKHS1, HSPB9, SCGB1A1, CARD9, TECRL, ITGB2, POU3F2,
SLC4A1, FSHR, GAL3ST2, FNDC9, FAM177B, ADAM2, CDH15, NKX1-2, WFDC6, BPIFB4, HUS1B, PCDHGA7, CCL17, CLRN2, UBQLNL, BCO1, ISL2, MRLN, TEKT3, AKR1B15, HTR1B, ASAH2, TGM2, ABRA, PLA2G2E,
PSD2, ESPNL, ARHGAP40, TTC29, ZC2HC1B, GALNTL5, MSMB, CYSRT1, LEP, SPAG6, CRTAM, ART1, TNFSF9, LOC105378220, GHRH, CD226, SERPINB8, SIGLEC12, CRHBP, C10orf90, CA5A, LHX2, PADI1, LOC101929614, ANGPTL5,
LANCL3, FAIM2, ICAM5, NYX, PRCD, GPR55, LOXHD1, CALY, TRIM34, JAKMIP1, S1PR1, MFNG, HELZ2, DNAJB4, PARVB, UROD, MDH1B, PAQR4, PPP3CC, KLF4, TMEM45A, SNTG1, NPIPB2, SERPINF2, CADM3,
TLK2, SEMA3C, ZNF439, CNRIP1, PSMB9, LBP, MPIG6B, KCNA3, TIGD6, NME5, EMILIN2, CFAP52, PIWIL2, DACT3, CACNA1G, GNB1L, TMOD4, TMEM200A, NFE2, SPTSSB, SPAG16, RIOX1, RHOXF1, BDP1, CHM,
KMT5A, GARIN2, HAUS5, CTTN, TMEM116, NEO1, RAB3GAP1, MSS51, KCNIP1, PRICKLE2, UST, ZNF704, STX3, ACYP2, PSMD9, HABP4

Decreased expression (90):
NAALADL1 TMEM81 GFRA3 MPZL2 ZNF492 ANO3 ANGPT4 TSGA10IP GRK7 WNT3A BATF2 PROB1 GPRASP1 LCN15 REN FSCN3 TEX38 FRMPD2 GALNT5 TMC8 ZNF540 CLEC4A IFI35 ANAPC2 KLHDC1
MAP3K4-AS1 ZBTB7B ITGA5 EPOP SLC22A31 HPD MYH2 MLIP PCDHGA4 VPS72 SOCS3 PGBD1 MIPOL1 FRRS1L LRP2 SLC60A1 WDR70 PCOLCE2 NUDT22 FBL DHX30 HLA-E ACSM3 ZNG1B PRR7
RPS4X PCSK1 FZD9 TTC14 ADAMTS5 QRFPR SLC46A1 CCDC110 BRME1 ZNF774 ATE1 PLXDC1 CRHR2 ZSCAN22 TRPC3 CNOT6L TGDS RSAD1 HSPA12B BORCS8 COBLL1 SV2A KLHL25 SETD9 BRD3OS
KEL TMEM33 ZNF264 PSMA2 FAM91A1 CCDC51 NOL8 SAR1B ALKBH2 DRC4 DNAJC21 SPCS1 ISCA2 TTC1 KLHL5

Set: SYPL2
synaptophysin-like 2.  (NCBI Entrez Gene Database, 284612)
